Gene list: Benproperine (phosphate)_SW1417
Species: Homo sapiens
Database: Harmonizome dataset Tahoe Therapeutics Tahoe 100M Perturbation Atlas
Description: Benproperine (phosphate) perturbation in SW1417 cell line (Tahoe Therapeutics)
Set type: drug perturbation
Association: gene-drug perturbation associations by differential expression of gene following drug perturbation
Measurement: gene expression by RNA-seq

Increased expression (100):
IMMP2L, ZBTB20, CTNNB1, RAD51B, SDK1, MACC1, EXOC4, PARD3B, FAT1, POTEF, HIVEP2, MBNL1, GLS2, WWOX, KDM6A, RPL21, SFPQ, PCBP2, TBL1XR1, ECT2, FHIT, DPY19L1, HSP90AB1, MGAT5, YWHAQ,
RAD23B, TEAD1, CNOT3, GBE1, RPL3, CD46, ANK3, MAML2, YAP1, HDAC9, HNRNPA3, SSRP1, DNAJB6, ARHGAP26, RBM12, AVL9, RNPS1, TMEM65, PCMTD2, CRY1, RABGAP1L, TRIM2, NRXN1, TBC1D5, RCN1,
MBOAT2, PTPRG, SMYD3, OLA1, ATG5, ZNF407, NAV3, KIF26B, ARGLU1, TPM3, HMGN2, DACH1, SDHD, TSHZ2, PCDH1, PHLDA1, PROX1, VPS13B, MED13L, ZNF277, MNT, CYP51A1, PTEN, ZNF462, ITGA6,
SAMD12, L1CAM, KCTD3, ADGRA3, GSK3B, EIF5, ATP6V1C1, MYO5B, CAPZA2, SYTL2, NUP205, CFAP161, DENND1B, EEF1A1, CD24, TMTC2, ZNF704, NSUN6, LDHB, SF3A1, KDM7A, DHX15, FAR1, SESTD1, NPAS3

Decreased expression (100):
PTMA FTL HSPA5 TMSB10 TPT1 KRT18 GNAS PABPC1 HSP90B1 GAPDH GOLGA4 CANX RPL35A SLC38A1 IER3 H1-0 RPLP1 ANKHD1 EPCAM RPS21 ZMYND8 AHNAK RBM39 IFRD1 UBE2H
TOP1 NFAT5 EZR EIF1 LOC102724023 SCD TMEM123 TAF1D AGAP1 KDM3A GCC2 JMJD1C RPS6 TAX1BP1 HDLBP STAU1 NCOA3 SMURF2 ARID4B RPS27A ARL6IP1 ARFGEF2 SQSTM1 RPL31 HM13
B2M YWHAZ S100A6 POLR2A TMSB4X RPL32 NIPBL ARHGAP5 RSL1D1 RAD21 RPS24 RAB1A RPL8 RPS3 RPL12 RPLP2 RBM27 RPS13 CTNNA1 ARF1 ELF3 GFPT1 RBM25 CD2AP ACTG1
EIF2S2 RAB7A RPL18 RPS19 SDC4 RTN3 GARS1 CLIP2 RPL34 ZNF217 P4HA1 NPEPPS ASH1L RPS14 PARP14 S100A10 RPL7A BIRC6 ZNFX1 COPB2 TPM4 RPL28 SERPINE2 KPNB1 RALY
